Organism: Homo sapiens
Source: Harmonizome dataset Carcinogenome Chemical Perturbation Carcinogenicity Signatures
Set type: small molecule perturbation
Association: gene-small molecule perturbation associations by differential expression of gene following small molecule perturbation
Measurement: gene expression by L1000 assay

Increased expression (16):
MAP7, EPN2, STK10, GPATCH8, PEX11A, CEBPD, CCDC85B, P4HTM, UBQLN2, MCOLN1, SMIM40, DIPK1A, KIF20A, ZNF589, KAT7, GDPD5

Decreased expression (19):
IARS2, ZNF586, NGRN, PKIG, MAPK13, GNAS, NT5DC2, ADI1, MRPS16, PCNA, SCAND1, CDKN1B, ICAM3, KDM3A, HERPUD1, CD320, GOLT1B, TXNRD1, SLC7A5

Gene list: CRCGN014_HEPG2_24H:G17
n-nitrosodiethanolamine 39.4 um perturbation at 24 h in HEPG2 (Carcinogenome)
